Cbx2 (DataSet_11_018)
Mus musculus, KnockTF

Method: differential expression after knockdown or knockout of a transcription factor or cofactor; direction is not given

Most changed genes, in the source's order (500):
Aldh1a1, Ereg, Nrn1, Aldh1a7, Spp1, Cpa1, Tph2, Sybu, Pnliprp2, Akr1cl, Kctd14, Gadd45g, Sprr2d, 6030498E09Rik, Fst, Cst8, Dmrta1, Mettl24, Cbln4, Ecm1, Cpa2, Slitrk1, Wnt6, Il33, Bmp2,
Gpr37, Cfh, Rasef, Krt19, Il15, Hsbp1l1, Vav3, Mid1ip1, Cbr3, Inha, Cst9, Tmprss13, Itga6, Adamtsl4, Elfn1, Negr1, Adm, Nefm, Bmper, Ppbp, Sphkap, 4930563E18Rik, Pank1, Rnd2, Lzts1,
Nr0b1, Kcnt2, Gbp2, Ddit4l, Smpdl3b, S100a6, Bmyc, Atp2b3, Dmrt1, Hs6st1, Serpinb1b, Ptger4, Abhd3, Efemp1, Inhbb, Rai2, Rnaset2a, Id4, Ppargc1a, Postn, Kcnj8, Calml4, Taf7l, Tgm2, Ifitm1,
Tubb1, Fndc5, Pkp2, Mgam, Tulp2, Ttc38, Ablim3, Fras1, Etv2, Asic2, Nefl, Dct, Il10rb, Tmem178, Cnga1, Cd34, Svopl, Etnk2, C1qtnf3, Klhl23, Aldh1b1, Lrrtm4, Pnlip, Esm1, Eps8,
Rmst, Enpep, Rgcc, Asns, Serpinb6a, 6430710C18Rik, Msx1, Smoc1, Kcnt1, Rgn, Ctrl, Arhgap20, Stc2, Defb19, Nrtn, Ngp, Unc5d, Pld1, AA414768, Rab33a, Kitl, Adam8, Pnliprp1, Ano4, S100a8,
Htra1, Nucb2, Frmd6, Sel1l3, Tgfb3, Col8a2, Igfbp2, Arhgdig, Bnc1, Mn1, Ccnjl, Col6a2, Spsb4, Itm2a, 2010204K13Rik, Mpzl2, Pamr1, Prnp, Rimkla, 1810065E05Rik, G6pc2, Mmp15, Smcp, Actr6, Gk5,
Klk1, Upk1b, Ptgs1, Parm1, Myl1, Rgs2, Lrrn4, Siglecg, Kcnh1, Foxl2os, Dkk2, Reep1, Lgals7, Myl9, Kcne3, Fdxr, Krt8, Bmi1, Cntn5, Doc2b, Cntnap5a, Snca, Amhr2, Trhde, Thbd,
Shisa3, Plxnd1, Col6a1, Orc1, Sh2d4a, Cdkn2c, Popdc3, Plbd1, Cdh9, Hoxc10, Foxc1, Txndc2, Adcy2, Pcdhb3, Serpinb6b, Exph5, Tmem50b, Ttc39a, Kif26b, Bmp4, Idi1, Col6a3, Pf4, Ccdc61, Cga,
Rasgef1b, Id2, Tmem184a, Runx1, Hmgcs2, S100a4, Aqp5, Gem, Bst2, Cxcr4, Tex15, Apold1, Gsta2, Frmpd1, Plekhb1, Gap43, Kcnab1, Procr, Sfrp1, Cgn, Rnf112, Aard, Crispld2, Lypd6, Sema3d,
Ugt2b36, Vnn1, Gdf10, Olfm4, Rgs11, Ctla2a, Timm8a1, Ldb2, Adamts20, Pdzrn4, Plxdc1, Col1a1, Cd200, Cd1d1, Col4a5, Pgm5, Arhgap26, Rmdn2, Gstm2, Spint2, Calb1, Tbx18, Rph3al, Mc2r, Phlda1,
Bmp6, Slc7a2, Sat2, Ppp1r3b, Gstm1, Prr13, Clec1b, Ifnar1, Ppara, Egflam, Slc41a2, Meis2, Rbms3, Krt20, Egr1, Hoxc8, Gm5083, Rarb, Hspa2, Fads6, Cdc14b, Mgp, Tmem45a, Cpz, Fah,
Kcnq5, Cyp7b1, Ptn, Gata5, D630039A03Rik, Lrrc4, Icam2, Dclk1, Tmem174, Hoxa1, Pbx3, Cdh11, Pgbd5, Bag3, Fmod, Unc5c, Fam171b, Flrt2, Col3a1, Mboat2, Ralgps2, Islr, Asic1, Rasa3, Greb1,
Adamts6, Amy1, Camsap3, Drp2, Plvap, Nppc, Sgk1, Ptpro, Me1, Tmcc3, Tgm3, Adamts16, Pik3r3, Ppcs, Gimap4, Nbea, Clstn2, Sfrp2, 4930513N10Rik, Myo1a, Alcam, Crispld1, Vwce, Hoxa5, Aldh3b1,
Col4a6, Smpx, Vsig10, Ctxn3, Mfap3l, Clu, Stambpl1, Myo5b, Dock4, Cd2ap, Twist1, Pcdhb9, Vwf, Hk1, Sema7a, Il1rapl1, Cyp11a1, Slc35g1, Hoxc4, B3gnt9, Ces1d, Dner, Ltbp1, Gm15663, Grhl1,
Slc22a3, Plscr1, Mex3b, Lmo2, Vgll2, Exoc3l, Ano1, Smim48, Gas6, St3gal5, Rgs18, Irx3, Nr5a1, Rnf19b, Slc45a3, Lgr5, Rec8, Lingo1, Tnfrsf19, Bicc1, Flrt3, Atp2b1, Rnf150, Pcdh19, Tenm3,
Cbln1, Smarca2, Glra1, Zeb2, Hoxa2, Bmp5, Arhgap22, Cpeb2, Tenm4, Zcchc12, Aff1, AW551984, Alx1, Tkt, Rnd3, Plod2, Adcy6, Ldlrad3, C1qtnf7, Prr5l, Aldh3a2, Zfp277, Serpini1, Pcdh11x, Bend4,
Tmtc2, Fmnl2, Plekha2, Pglyrp1, Cldn11, Mmp2, Akr1c14, Tnfrsf21, Cdh2, Pkig, Gm1976, Bltp3b, Agtr2, Lhfp, Pcdh17, Pcdhb20, Dnajc12, Wif1, Nxf3, Shisa2, Serping1, Marveld2, Cck, Pcsk6, Ms4a4d,
Tie1, Fbn2, Mex3c, Zfp608, Mfap4, Emcn, Clca1, Sox9, B130024G19Rik, Gxylt2, Rasgrp3, Trim63, Celf4, Rnf128, Wsb1, Sox18, Zbtb8a, Vldlr, Tnc, AI661453, Fkbp9, Ptgr1, Nek7, Hic1, Ak7,
Slc37a2, Crct1, Astn1, Lum, Ada, Lipg, Hey2, Clmp, Nipal1, Atp10d, Col5a2, Rarres1, Pter, Hpgd, Fzd4, Hoxd3, Htr2b, Ldhb, Zfp692, Ppp1r14a, Stx11, Trank1, Fbxo32, Scara5, Ntf3,
Foxp1, Sgms1os1, Hoxa9, Spdyaos, Pth1r, Lifr, Zfp804a, Col1a2, C630043F03Rik, Kif26a, Ace2, Hecw2, Jak1, Ooep, Twist2, Upk3b, Tle6, Colec11, Hmgcll1, Ibsp, Lhx9, Cdkn1a, Nsg2, Nhsl2, Tshz3
